Set: MGS22 Murine hindlimb age23d mdx v ctl PMID 12874102
Species: Mus musculus
Database: Enrichr library SysMyo Muscle Gene Sets
Study: PMID:12874102
Set type: genes differentially expressed in disease samples or models against controls
Resource: http://sys-myo.rhcloud.com/

Up-regulated or higher (192):
Abca1, Abracl, Acta2, Actn1, Adam8, Adgre1, Aif1, Ankrd1, Anpep, Anxa1, Anxa2, Anxa4, Apbb1ip, Apobec1, Arpc2, Arpc3, Atp1a1, Atp1b3, Basp1, Bgn, C1qa, C1qb, C1qc, C3, Capg,
Ccl8, Ccl9, Ccr2, Ccr5, Cd24a, Cd47, Cd52, Cd53, Cd63, Cd68, Cd74, Cdkn1a, Cfp, Chrna1, Chrng, CLIC4DSTN, Clu, Cma1, Cnn3, Col5a2, Col6a2, Col6a3, Cox6a1, Cpeb1, Crip1,
Csf1r, Ctsc, Ctsh, Ctss, Ctsz, Cyba, Dlk1, Dynll1, Eif1a, Eln, Emp3, Erp29, Evi2a, Faap20, Fbln2, Fdft1, Foxp1, FXYD5CYTIP, Gas1, Gatm, Gm10123, Gnai2, H2-Aa, H2-Ab1, H2-D1,
H2-Eb1, H2-K1, H2-Q1, Hif1a, Hsd17b11, Dap, Ifi203, Ifi204, Ifit1, Ifitm3, Iigp1, Il10rb, Il13ra1, Iqgap1, Irf9, Islr, Itgb2, Laptm5, Lgals3, Lgals3bp, Lgmn, Lilrb4b, Litaf, Lox, Lrg1,
Lsp1, Ly86, Lyl1, Lyz1, Maged2, Man2b1, Mfap5, Mgp, Mob1a, Mpeg1, Msn, MYH3SHISA5, Myh8, Myl4, Myod1, Myog, Npnt, Osmr, P2rx4, Pdgfra, Pdk3, Peg3, Phlda1, Plac8, Pld3,
Pld4, Plin2, Plp2, Plp2rt, Pltp, Postn, Ppia, Prdx4, Psat1, Psmb8, Pstpip1, Ptma, Ptpn6, Ptprc, Ptpro, Raly, Rasa4, Rbm3, Rnf149, Rpl3, Rrad, Rsad2, Runx1, S100a10, S100a11,
S100a13, S100a6, Sat1, Serp1, Serpina3n, Serpinb6a, Spp1, Sirpa, Slc11a1, Slc4a3, Slc66a3, Lat2, Slfn2, Socs3, Sox1, Spi1, Srgn, Stab1, Stbd1, Tfpi2, Tgfb1, Tgfbi, Timp1, Tmed3, Tmem176a,
Tmem176b, Tmsb10, Tmsb10b, Tnc, Tnfaip8, Tnnt2, Lcp1, Tspo, Tuba1a, Tuba1b, Tuba1c, Tubb2a, Tubb6, Tyrobp, Ugcg, Ugdh, Wnk1
